Organism: Homo sapiens
Source: Enrichr library LINCS L1000 Chem Pert
Set type: genes differentially expressed after treatment with a drug or compound
Resource: https://clue.io/

Up-regulated or higher (53):
INF2, HIF1A, HRC, HIPK3, ATP2C1, IGF2R, KRT31, ZNF512B, PPP6R1, PLP1, PLS3, ABI2, YWHAE, RECK, KAT7, RPL23AP7, NPRL3, HUS1, NR0B1, DERA, ARHGDIA, FBLN2, PKLR, CYP3A43, MYLK,
DEFB1, ERBB3, NR0B2, CHMP6, HHLA1, WNT7A, AURKA, FAM234B, WSB2, RHOV, PRY, ADCK2, GYG2, KHDRBS3, TCF20, BAD, PODNL1, SOX11, EID1, HCRT, SQLE, NOS2, ITGA2B, SNX6, KHK,
GGCX, PLXDC1, HTATSF1

Down-regulated or lower (73):
ABCE1, ABCG1, ABR, ALDH9A1, ALDOA, ANKRD12, ANXA7, APBB2, ARTN, ASCL1, ATP2A2, ATP2B3, ATP7A, B3GALT1, B3GNT3, BEX4, BNC2, C14orf93, CALM3, CANT1, CASKIN2, CBLL1, CCL18, CCL4, CCL5,
CD4, CD40, CD81, CDC27, CDHR1, CDK1, CEP97, CHEK1, CHL1, CHN2, CLEC1B, CLN3, CLUL1, DHX9, DOCK6, EHMT1, ELAVL4, EMX1, EP300, EPRS1, ERAP1, ERGIC3, FEZ2, FZD7, GFAP,
ITGA2, KCND3, KPNA3, LAIR1, LOC100170939, MAMLD1, MBNL2, METTL4, MISP, NAXD, NOC2L, PIN1, PLEKHH3, PLS1, POLD4, PRKACA, RAI14, RPAP1, SOCS2, STX4, TMEM258, USP14, ZDHHC6

Set: CPC017 PHH 24H-digoxin-10.0
